GSK-864
Homo sapiens, Harmonizome dataset LINCS L1000 CMAP Chemical Perturbation Consensus Signatures

Set type: small molecule perturbation
Association: gene-small molecule associations by differential expression of gene following small molecule perturbation
Measurement: gene expression by L1000 assay

Increased expression (5):
PCNA, RPS5, EPHB2, RELB, FOXG1

Decreased expression (4):
- SNAP25 (synaptosome associated protein 25)
- CASP10 (caspase 10)
- CD40 (CD40 molecule)
- HSPA8 (heat shock protein family A (Hsp70) member 8)
